Lonafarnib_Hs 766T
Homo sapiens, Harmonizome dataset Tahoe Therapeutics Tahoe 100M Perturbation Atlas

Lonafarnib perturbation in Hs 766T cell line (Tahoe Therapeutics)

Set type: drug perturbation
Association: gene-drug perturbation associations by differential expression of gene following drug perturbation
Measurement: gene expression by RNA-seq

Increased expression (100):
- GAPDH (glyceraldehyde-3-phosphate dehydrogenase)
- NDRG1 (N-myc downstream regulated 1)
- CD44 (CD44 molecule (IN blood group))
- CLU (clusterin)
- MYOF (myoferlin)
- B2M (beta-2-microglobulin)
- ENO1 (enolase 1)
- MT2A (metallothionein 2A)
- NFATC2 (nuclear factor of activated T cells 2)
- EMP1 (epithelial membrane protein 1)
- TMSB4X (thymosin beta 4 X-linked)
- STC1 (stanniocalcin 1)
- RPS6 (ribosomal protein S6)
- MBNL2 (muscleblind like splicing regulator 2)
- AHNAK (AHNAK nucleoprotein)
- LDHA (lactate dehydrogenase A)
- LOC112694756 (uncharaterized LOC112694756)
- MBNL1 (muscleblind like splicing regulator 1)
- GPRC5A (G protein-coupled receptor class C group 5 member A)
- PGK1 (phosphoglycerate kinase 1)
- RPS8 (ribosomal protein S8)
- CAV1 (caveolin 1)
- TPT1 (tumor protein, translationally-controlled 1)
- ANXA2 (annexin A2)
- TMSB10 (thymosin beta 10)
- BHLHE40 (basic helix-loop-helix family member e40)
- ITGA2 (integrin subunit alpha 2)
- S100A10 (S100 calcium binding protein A10)
- DSTN (destrin, actin depolymerizing factor)
- IFITM3 (interferon induced transmembrane protein 3)
- TGM2 (transglutaminase 2)
- CAMK2D (calcium/calmodulin dependent protein kinase II delta)
- IFITM1 (interferon induced transmembrane protein 1)
- LMNA (lamin A/C)
- TRIO (trio Rho guanine nucleotide exchange factor)
- ATP1B1 (ATPase Na+/K+ transporting subunit beta 1)
- NAMPT (nicotinamide phosphoribosyltransferase)
- HLA-B (major histocompatibility complex, class I, B)
- SMAD3 (SMAD family member 3)
- RPS13 (ribosomal protein S13)
- SRRM2 (serine/arginine repetitive matrix 2)
- KIAA1217 (KIAA1217)
- RPS21 (ribosomal protein S21)
- LRRFIP1 (LRR binding FLII interacting protein 1)
- KTN1 (kinectin 1)
- RPLP2 (ribosomal protein lateral stalk subunit P2)
- FOXP1 (forkhead box P1)
- PTMA (prothymosin alpha)
- KMT2E (lysine methyltransferase 2E (inactive))
- RPL11 (ribosomal protein L11)
- RPL37 (ribosomal protein L37)
- ARRDC3 (arrestin domain containing 3)
- EIF4G2 (eukaryotic translation initiation factor 4 gamma 2)
- RPLP1 (ribosomal protein lateral stalk subunit P1)
- GNAS (GNAS complex locus)
- YWHAB (tyrosine 3-monooxygenase/tryptophan 5-monooxygenase activation protein beta)
- HLA-E (major histocompatibility complex, class I, E)
- KRT17 (keratin 17)
- SLC2A1 (solute carrier family 2 member 1)
- FN1 (fibronectin 1)
- CUL4B (cullin 4B)
- RPL12 (ribosomal protein L12)
- ANKRD33B (ankyrin repeat domain 33B)
- CD99 (CD99 molecule (Xg blood group))
- DOK5 (docking protein 5)
- RPL19 (ribosomal protein L19)
- SLC5A3 (solute carrier family 5 member 3)
- HSP90AB1 (heat shock protein 90 alpha family class B member 1)
- S100A6 (S100 calcium binding protein A6)
- EIF1 (eukaryotic translation initiation factor 1)
- NRG1 (neuregulin 1)
- RPL7A (ribosomal protein L7a)
- EEF2 (eukaryotic translation elongation factor 2)
- RPS19 (ribosomal protein S19)
- CANX (calnexin)
- YBX3 (Y-box binding protein 3)
- RACK1 (receptor for activated C kinase 1)
- DHRS3 (dehydrogenase/reductase 3)
- RPS3 (ribosomal protein S3)
- ARL6IP1 (ARL6 interacting reticulophagy regulator 1)
- RFX2 (regulatory factor X2)
- PLEC (plectin)
- HLA-A (major histocompatibility complex, class I, A)
- RPS12 (ribosomal protein S12)
- ANXA1 (annexin A1)
- ANGPTL4 (angiopoietin like 4)
- GOLGA4 (golgin A4)
- ESYT2 (extended synaptotagmin 2)
- RPLP0 (ribosomal protein lateral stalk subunit P0)
- RPL5 (ribosomal protein L5)
- RPL8 (ribosomal protein L8)
- FTH1 (ferritin heavy chain 1)
- MARCKS (myristoylated alanine rich protein kinase C substrate)
- NR3C1 (nuclear receptor subfamily 3 group C member 1)
- RPL30 (ribosomal protein L30)
- KLF5 (KLF transcription factor 5)
- S100A2 (S100 calcium binding protein A2)
- P4HA1 (prolyl 4-hydroxylase subunit alpha 1)
- TXNIP (thioredoxin interacting protein)
- APLP2 (amyloid beta precursor like protein 2)

Decreased expression (100):
- TIMP3 (TIMP metallopeptidase inhibitor 3)
- CD55 (CD55 molecule (Cromer blood group))
- ANO1 (anoctamin 1)
- KCNMA1 (potassium calcium-activated channel subfamily M alpha 1)
- HERC4 (HECT and RLD domain containing E3 ubiquitin protein ligase 4)
- PDLIM5 (PDZ and LIM domain 5)
- IL1RAPL1 (interleukin 1 receptor accessory protein like 1)
- SLC35F3 (solute carrier family 35 member F3)
- HMGA2 (high mobility group AT-hook 2)
- DDX60L (DExD/H-box 60 like)
- ADAMTS6 (ADAM metallopeptidase with thrombospondin type 1 motif 6)
- PLS3 (plastin 3)
- MBOAT2 (membrane bound glycerophospholipid O-acyltransferase 2)
- PSD3 (pleckstrin and Sec7 domain containing 3)
- PDE4D (phosphodiesterase 4D)
- PHLDB2 (pleckstrin homology like domain family B member 2)
- RCOR1 (REST corepressor 1)
- RIGI (RNA sensor RIG-I)
- THSD4 (thrombospondin type 1 domain containing 4)
- DPYD (dihydropyrimidine dehydrogenase)
- PALM2AKAP2 (PALM2 and AKAP2 fusion)
- EGFR (epidermal growth factor receptor)
- DGKH (diacylglycerol kinase eta)
- LAMC2 (laminin subunit gamma 2)
- INTS6 (integrator complex subunit 6)
- LAMA5 (laminin subunit alpha 5)
- CDH11 (cadherin 11)
- HIVEP3 (HIVEP zinc finger 3)
- BCAR3 (BCAR3 adaptor protein, NSP family member)
- GRB10 (growth factor receptor bound protein 10)
- SETX (senataxin)
- SOX5 (SRY-box transcription factor 5)
- SLCO1B3-SLCO1B7 (SLCO1B3-SLCO1B7 readthrough)
- COL4A5 (collagen type IV alpha 5 chain)
- MPRIP (myosin phosphatase Rho interacting protein)
- FUT8 (fucosyltransferase 8)
- SEMA5A (semaphorin 5A)
- ZEB1 (zinc finger E-box binding homeobox 1)
- UTRN (utrophin)
- SYN3 (synapsin III)
- KLF12 (KLF transcription factor 12)
- ANKRD11 (ankyrin repeat domain 11)
- TNS3 (tensin 3)
- ZSWIM6 (zinc finger SWIM-type containing 6)
- MICAL2 (microtubule associated monooxygenase, calponin and LIM domain containing 2)
- ABCA13 (ATP binding cassette subfamily A member 13)
- EXOC4 (exocyst complex component 4)
- GBE1 (1,4-alpha-glucan branching enzyme 1)
- SPIRE1 (spire type actin nucleation factor 1)
- MECOM (MDS1 and EVI1 complex locus)
- CUX1 (cut like homeobox 1)
- NCKAP5 (NCK associated protein 5)
- ZC3H12C (zinc finger CCCH-type containing 12C)
- ZMYND8 (zinc finger MYND-type containing 8)
- CDK13 (cyclin dependent kinase 13)
- DENND1A (DENN domain containing 1A)
- PALLD (palladin, cytoskeletal associated protein)
- IARS1 (isoleucyl-tRNA synthetase 1)
- SLCO1B3 (solute carrier organic anion transporter family member 1B3)
- KIAA1549L (KIAA1549 like)
- ABI3BP (ABI family member 3 binding protein)
- FLG (filaggrin)
- CADM2 (cell adhesion molecule 2)
- WDFY2 (WD repeat and FYVE domain containing 2)
- SRGAP1 (SLIT-ROBO Rho GTPase activating protein 1)
- DDX17 (DEAD-box helicase 17)
- ARHGEF28 (Rho guanine nucleotide exchange factor 28)
- EIF4G3 (eukaryotic translation initiation factor 4 gamma 3)
- CDC42BPA (CDC42 binding protein kinase alpha)
- SESTD1 (SEC14 and spectrin domain containing 1)
- FRMD6 (FERM domain containing 6)
- INPP4B (inositol polyphosphate-4-phosphatase type II B)
- NEBL (nebulette)
- ST3GAL6 (ST3 beta-galactoside alpha-2,3-sialyltransferase 6)
- CTBP2 (C-terminal binding protein 2)
- HDAC9 (histone deacetylase 9)
- C4BPB (complement component 4 binding protein beta)
- FRAS1 (Fraser extracellular matrix complex subunit 1)
- IFI44 (interferon induced protein 44)
- LRP1B (LDL receptor related protein 1B)
- PLXNA2 (plexin A2)
- CPEB4 (cytoplasmic polyadenylation element binding protein 4)
- PATJ (PATJ crumbs cell polarity complex component)
- ADAMTS17 (ADAM metallopeptidase with thrombospondin type 1 motif 17)
- CSMD2 (CUB and Sushi multiple domains 2)
- WARS1 (tryptophanyl-tRNA synthetase 1)
- DDAH1 (dimethylarginine dimethylaminohydrolase 1)
- CORO2A (coronin 2A)
- AFF3 (ALF transcription elongation factor 3)
- NSMCE2 (NSE2 SUMO ligase component of SMC5/6 complex)
- RNF217 (ring finger protein 217)
- MOSMO (modulator of smoothened)
- DHFR (dihydrofolate reductase)
- ZCCHC7 (zinc finger CCHC-type containing 7)
- ARF4 (ARF GTPase 4)
- FMNL2 (formin like 2)
- DMXL1 (Dmx like 1)
- TJP1 (tight junction protein 1)
- DHRS9 (dehydrogenase/reductase 9)
- SLC7A1 (solute carrier family 7 member 1)
